Gene list: BRD-K40175214_torin-1_MDAMB231_24_h_1.11_um
Species: Homo sapiens
Database: Harmonizome dataset LINCS L1000 CMAP Signatures of Differentially Expressed Genes for Small Molecules
Set type: small molecule perturbation
Association: gene-small molecule associations by differential expression of gene following small molecule perturbation
Measurement: gene expression by L1000 assay

Increased expression (77):
- 1060P11.3
- ABCA1 (ATP binding cassette subfamily A member 1)
- ADAMTS1 (ADAM metallopeptidase with thrombospondin type 1 motif 1)
- ADD3 (adducin 3)
- AHNAK2 (AHNAK nucleoprotein 2)
- AHR (aryl hydrocarbon receptor)
- ALCAM (activated leukocyte cell adhesion molecule)
- ANXA4 (annexin A4)
- BEX4 (brain expressed X-linked 4)
- BHLHE41 (basic helix-loop-helix family member e41)
- BTN3A1 (butyrophilin subfamily 3 member A1)
- CD55 (CD55 molecule (Cromer blood group))
- CLDN3 (claudin 3)
- COL4A1 (collagen type IV alpha 1 chain)
- COL4A2 (collagen type IV alpha 2 chain)
- COLEC12 (collectin subfamily member 12)
- CPNE3 (copine 3)
- CTSA (cathepsin A)
- DDR1 (discoidin domain receptor tyrosine kinase 1)
- DEPTOR (DEP domain containing MTOR interacting protein)
- DHRS2 (dehydrogenase/reductase 2)
- DLK1 (delta like non-canonical Notch ligand 1)
- EFNB2 (ephrin B2)
- EPAS1 (endothelial PAS domain protein 1)
- ETFB (electron transfer flavoprotein subunit beta)
- FABP4 (fatty acid binding protein 4)
- GAA (alpha glucosidase)
- GPRC5B (G protein-coupled receptor class C group 5 member B)
- GPX3 (glutathione peroxidase 3)
- H2AC25 (H2A clustered histone 25)
- HEY1 (hes related family bHLH transcription factor with YRPW motif 1)
- HS1BP3 (HCLS1 binding protein 3)
- ICAM1 (intercellular adhesion molecule 1)
- IRS2 (insulin receptor substrate 2)
- ITGAV (integrin subunit alpha V)
- ITPR3 (inositol 1,4,5-trisphosphate receptor type 3)
- JAM3 (junctional adhesion molecule 3)
- KCTD12 (potassium channel tetramerization domain containing 12)
- KIZ (kizuna centrosomal protein)
- KLHL24 (kelch like family member 24)
- LAMA4 (laminin subunit alpha 4)
- LAMP2 (lysosome associated membrane protein 2)
- LDLR (low density lipoprotein receptor)
- LDOC1 (LDOC1 regulator of NFKB signaling)
- LXN (latexin)
- MAFF (MAF bZIP transcription factor F)
- MAGED2 (MAGE family member D2)
- MEF2C (myocyte enhancer factor 2C)
- MET (MET proto-oncogene, receptor tyrosine kinase)
- MXI1 (MAX interactor 1, dimerization protein)
- MYC (MYC proto-oncogene, bHLH transcription factor)
- NEAT1 (nuclear paraspeckle assembly transcript 1)
- NIPSNAP1 (nipsnap homolog 1)
- NOP53 (NOP53 ribosome biogenesis factor)
- NPC1 (NPC intracellular cholesterol transporter 1)
- PECAM1 (platelet and endothelial cell adhesion molecule 1)
- PECR (peroxisomal trans-2-enoyl-CoA reductase)
- PLIN2 (perilipin 2)
- PROS1 (protein S)
- RGS5 (regulator of G protein signaling 5)
- RSRP1 (arginine and serine rich protein 1)
- SELE (selectin E)
- SLC17A5 (solute carrier family 17 member 5)
- SOD2 (superoxide dismutase 2)
- SPATA20 (spermatogenesis associated 20)
- SQSTM1 (sequestosome 1)
- STXBP2 (syntaxin binding protein 2)
- SULT1C2 (sulfotransferase family 1C member 2)
- TCEAL4 (transcription elongation factor A like 4)
- TFPI (tissue factor pathway inhibitor)
- TM4SF1 (transmembrane 4 L six family member 1)
- TPM1 (tropomyosin 1)
- TPP1 (tripeptidyl peptidase 1)
- VAT1 (vesicle amine transport 1)
- VWF (von Willebrand factor)
- WDR45 (WD repeat domain 45)
- ZBTB10 (zinc finger and BTB domain containing 10)

Decreased expression (65):
RFC3, POLE2, GINS2, SMC1A, CXCL12, UBE2S, NELL2, MICU2, CDC45, MT1M, H2AX, MELK, CTPS1, MCM10, SAP30, H4C3, SLC26A2, POLR2L, RTN1, GGH, TFAP2B, CCND3, ZBTB18, TMPO, EED,
TUBG1, DDIT4, TIGAR, KRT5, ICMT, FEN1, KRT13, FANCI, ID2, EZH2, SDF2L1, FOXG1, MYCBP, IGFBP2, GPI, RRM2, CEACAM1, NAT1, MYBL2, PCNA, FABP1, CDC6, PNP, ALB, MMP12,
BIRC5, GINS1, DUSP14, IL17RB, LBR, DTL, POLR3K, CENPU, BCL2, ADI1, UCHL1, CDK5R1, MCM5, MYBL1, MCM3
